Gene set: phenelzine-4360
Species: Homo sapiens
Database: Harmonizome dataset CMAP Signatures of Differentially Expressed Genes for Small Molecules
Set type: small molecule perturbation
Association: gene-small molecule associations by differential expression of gene following small molecule perturbation
Measurement: gene expression by microarray

Increased expression (98):
- ABI2 (abl interactor 2)
- ACP3 (acid phosphatase 3)
- ADORA3 (adenosine A3 receptor)
- APC2 (APC regulator of Wnt signaling pathway 2)
- ATF5 (activating transcription factor 5)
- ATN1 (atrophin 1)
- ATXN7L1 (ataxin 7 like 1)
- AVPR1A (arginine vasopressin receptor 1A)
- BTF3P11 (basic transcription factor 3 pseudogene 11)
- BTN3A1 (butyrophilin subfamily 3 member A1)
- C2 (complement C2)
- C22orf31 (chromosome 22 open reading frame 31)
- CALB1 (calbindin 1)
- CBLIF (cobalamin binding intrinsic factor)
- CD47 (CD47 molecule)
- COL13A1 (collagen type XIII alpha 1 chain)
- CPA4 (carboxypeptidase A4)
- CPLANE2 (ciliogenesis and planar polarity effector complex subunit 2)
- CREBBP (CREB binding lysine acetyltransferase)
- CTIF (cap binding complex dependent translation initiation factor)
- CYP1A1 (cytochrome P450 family 1 subfamily A member 1)
- CYP1B1 (cytochrome P450 family 1 subfamily B member 1)
- CYP2C9 (cytochrome P450 family 2 subfamily C member 9)
- DPF3 (double PHD fingers 3)
- ERN2 (endoplasmic reticulum to nucleus signaling 2)
- FBXO21 (F-box protein 21)
- FER1L4 (fer-1 like family member 4 (pseudogene))
- FMO5 (flavin containing dimethylaniline monoxygenase 5)
- FUT6 (fucosyltransferase 6)
- GK (glycerol kinase)
- GNAO1 (G protein subunit alpha o1)
- GRM4 (glutamate metabotropic receptor 4)
- GRPR (gastrin releasing peptide receptor)
- GTPBP10 (GTP binding protein 10)
- H2AX (H2A.X variant histone)
- HOXB6 (homeobox B6)
- HRG (histidine rich glycoprotein)
- HSF4 (heat shock transcription factor 4)
- IGKV3-20 (immunoglobulin kappa variable 3-20)
- IL36G (interleukin 36 gamma)
- INHBA (inhibin subunit beta A)
- IRF8 (interferon regulatory factor 8)
- JRK (Jrk helix-turn-helix protein)
- KLF6 (KLF transcription factor 6)
- KRT19P2 (keratin 19 pseudogene 2)
- KRT23 (keratin 23)
- LCOR (ligand dependent nuclear receptor corepressor)
- LIMK1 (LIM domain kinase 1)
- LSP1 (lymphocyte specific protein 1)
- MAPK8IP3 (mitogen-activated protein kinase 8 interacting protein 3)
- MED25 (mediator complex subunit 25)
- MORC1 (MORC family CW-type zinc finger 1)
- MRPL41 (mitochondrial ribosomal protein L41)
- MSI1 (musashi RNA binding protein 1)
- MUC3B (mucin 3B, cell surface associated)
- NAB1 (NGFI-A binding protein 1)
- NFATC1 (nuclear factor of activated T cells 1)
- NKX2-5 (NK2 homeobox 5)
- NT5M (5',3'-nucleotidase, mitochondrial)
- NXPE3 (neurexophilin and PC-esterase domain family member 3)
- NXPH3 (neurexophilin 3)
- OGT (O-linked N-acetylglucosamine (GlcNAc) transferase)
- PALM (paralemmin)
- PARVA (parvin alpha)
- PGAP4 (post-GPI attachment to proteins GalNAc transferase 4)
- PNMA8A (PNMA family member 8A)
- PNPLA3 (patatin like domain 3, 1-acylglycerol-3-phosphate O-acyltransferase)
- PPARA (peroxisome proliferator activated receptor alpha)
- PRSS2 (serine protease 2)
- PTGER3 (prostaglandin E receptor 3)
- RAB6B (RAB6B, member RAS oncogene family)
- RIMS1 (regulating synaptic membrane exocytosis 1)
- RPL3L (ribosomal protein L3 like)
- RPLP2 (ribosomal protein lateral stalk subunit P2)
- RPS11 (ribosomal protein S11)
- RRAD (RRAD, Ras related glycolysis inhibitor and calcium channel regulator)
- RRP8 (ribosomal RNA processing 8)
- SH3BP2 (SH3 domain binding protein 2)
- SHFL (shiftless antiviral inhibitor of ribosomal frameshifting)
- SIT1 (signaling threshold regulating transmembrane adaptor 1)
- SLA (Src like adaptor)
- SLC22A7 (solute carrier family 22 member 7)
- SLC6A20 (solute carrier family 6 member 20)
- SPOCK2 (SPARC (osteonectin), cwcv and kazal like domains proteoglycan 2)
- SULT4A1 (sulfotransferase family 4A member 1)
- TAF6L (TATA-box binding protein associated factor 6 like)
- TBXA2R (thromboxane A2 receptor)
- TBXT (T-box transcription factor T)
- TCL6 (T cell leukemia/lymphoma 6)
- THRB (thyroid hormone receptor beta)
- TIMP4 (TIMP metallopeptidase inhibitor 4)
- TMEM144 (transmembrane protein 144)
- TRIM36 (tripartite motif containing 36)
- UCHL1 (ubiquitin C-terminal hydrolase L1)
- VWA5A (von Willebrand factor A domain containing 5A)
- WSCD1 (WSC domain sialate O sulfotransferase 1)
- ZMIZ2 (zinc finger MIZ-type containing 2)
- ZNF423 (zinc finger protein 423)

Decreased expression (97):
ADAM15, ADM, ARRB1, BAHCC1, BCAS4, CAMK1, CAMTA2, CBX8, CCDC9, CDK20, CHST10, CLDN9, CRLF1, CTSD, CUZD1, DBF4B, DDX51, DEF6, DGAT1, FKRP, GALK1, GTF2I, H2AC15, HDAC7, HIGD2A,
INPP1, IRF1, ITGA3, JMJD4, KCNF1, KLHL26, LIN7B, LMBR1L, LOC390998, LRRC37A3, LZTR1, MDK, METRN, MFAP2, MMP15, MRM1, MRNIP, MXD3, NFKBIB, NSMF, NT5C, ODAD2, OGDH, ONECUT2, PCSK7,
PDPR, PIP5K1A, PITPNM1, PLEKHB1, PLEKHM2, PODXL2, POM121, POMT2, PORCN, R3HCC1L, RAB17, RAB30, RNF126P1, RPAP1, RUSF1, SERPINE2, SH3GLB2, SIX1, SLC2A11, SLC9A8, SMARCD3, SP1, SULT2B1, TCIRG1, TCTN1,
TFAP4, THBS3, TMEM121, TNS2, TOP3B, TRDMT1, TRIM25, TSPO, TTLL1, UNC119, UNC93B1, UPK3B, USP20, VAX2, VIPR1, WDR91, ZNF219, ZNF446, ZNF480, ZNF551, ZNF593, ZNF74
